# KMT2C

Organism: Homo sapiens
Source: CM4AI KOLF21J CRISPRi Gene Perturbation Atlas, Harmonizome

Up-regulated genes (252):
FAM180A, DICER1, HPX, CHM, PRAM1, CRYGA, CLDN9, PIGZ, GLRA3, APCDD1, PLB1, KLHL33, IFITM10, ASB12, IRGM, ENTREP1, SMIM17, PMFBP1, PAX4, PLCXD3, POTEF, GOLGA6B, ARMCX5-GPRASP2, IL25, IL33,
APOA5, FAM181B, PRDM16, IL10RA, SMPD3, RUVBL2, RBM4B, ATP6V0D2, C11orf86, CCDC178, STRN3, THSD1, CARD18, SORD, PSMA8, SPDYE6, ABCG5, ZNF234, ELSPBP1, SCUBE3, S100A2, KHDC3L, ZNF384, OC90, MRLN,
GYPE, ALKAL1, PECR, RGPD1, SNAI2, GFI1B, CSTA, LRRC31, ELF3, SHBG, ASCL2, ASCL5, PKP3, GMFB, TPST1, DMBX1, PHC3, GNB4, SLC45A2, GRK3, ARGFX, USH1G, ELMO1, PKHD1, ZNF804A,
SIPA1L1, TNN, C8orf89, TCF21, SPATA16, MYL10, TAX1BP3, CTC1, ACSM1, CCDC27, PCDHGA2, LMBR1L, MAFK, FIGLA, SLC6A12, IL12A, TAS2R30, LTBP2, RIPPLY2, NOX1, HMGCLL1, SLC5A6, ZNF74, LYL1, ENG,
CD96, DYNAP, NPIPB9, SLC38A8, SRPX, VMO1, BEST3, TMPRSS11A, CIB4, TMEM255B, RASAL3, CSGALNACT1, CCDC38, SVOP, ZSCAN20, ANKS4B, LANCL3, PLEKHO2, EGLN2, ALPG, SPRR2F, SERF1B, TMEM94, ANGPTL3, PFKFB1,
SIGLEC16, SCN11A, ENTHD1, ADH1A, RELN, ISLR2, C4orf50, CALCA, OR2A5, TMEM31, MLC1, FEM1C, HES4, GC, CLEC18C, DOK1, TMEM176B, MLYCD, LGALS14, UTS2B, NUPR1, CBX2, GTF3C3, FOLR1, FADS3,
POU2AF1, SENP7, NLRP1, BCOR, AMH, ROPN1L, ETV7, DSG1, ZGLP1, CEBPE, B3GNT9, CBLN3, ZNF835, DEFB107B, FCAR, NAGLU, PRSS33, GAB4, SIM2, HDC, S100B, SCN10A, DPYS, WEE2, NCR3LG1,
RBBP4, SPINK5, LOC124909439, KASH5, GEMIN8, AKR1D1, EHD3, MAOB, HGF, TPTE2, IL17B, UBQLNL, DROSHA, GJB5, PPARG, CPTP, RNF222, PMP22, SQOR, RPRD1A, LYPD5, CLCNKB, MB, NUMB, NKAPL,
CCDC198, NMRK1, LPO, GOLGA4, FXYD3, C11orf42, DOK7, TNFSF4, GP1BB, CEP43, ZAR1, AOC3, NR5A1, GABRR1, RAPSN, CLDN14, CFAP126, NPFF, TCEA3, TMEM33, TRIM73, RNASE1, TICAM2, IQCJ, BPIFB1,
TMPRSS15, LRRC74A, CTAGE4, ALOXE3, ARG1, DNAJC25, SHISA3, SSMEM1, ARMH2, TLR3, AQP4, FAM161B, CXCR5, WASF1, C11orf16, GPRASP3, SUSD2, ST6GALNAC2, VGLL1, C3orf22, LTK, PDE6C, CFAP141, APOC2, PANO1,
FAM221B, EIF3C
